# CHCHD2

Organism: Homo sapiens
Source: CM4AI KOLF21J CRISPRi Gene Perturbation Atlas, Harmonizome

Up-regulated genes (259):
ABCC12, ABL2, ACOD1, ADGRF5, ADGRG2, ADGRG7, AGAP3, AKR7A3, AMBRA1, ANGPT2, ANGPTL6, AOC2, APLP2, AQP1, AQP8, ATP5F1A, ATXN2L, AVPR2, BEAN1, BHLHE22, BSX, BTBD1, BTC, BTNL9, C11orf96,
C20orf144, C2CD5, C2orf72, C2orf78, C3orf22, C5orf52, C6orf15, CA5A, CACNA2D4, CALCRL, CAPN14, CARD6, CBLIF, CCDC83, CD5L, CD68, CD80, CD8B, CDH19, CELF6, CERKL, CETP, CFAP184, CHAD, CHADL,
CHAT, CHRNA1, CHTF8, CIB2, CIMAP1B, CLEC14A, CLEC6A, CLEC9A, CLPSL1, CMTM2, CNTNAP4, COL20A1, COL6A6, CTNNA2, CTXND1, CXorf58, CYB5R3, CYP24A1, CYP4B1, CYSLTR1, CYTH4, DENR, DES, DGCR6, DIO1,
DKK1, DNAH12, DNAH8, DRD4, DUSP29, EFCAB9, EHHADH, ELOC, ENTPD2, ENTPD8, EPO, ESRRA, EVPL, FAXDC2, FBXO15, FNDC8, FTH1, GAL3ST2, GALNTL5, GAN, GARIN1A, GARIN6, GBP6, GGNBP2, GLIPR1L1,
GOLGA6B, GPM6B, GPR61, GRIFIN, GSTT4, GUCY1A1, HACL1, HEATR9, HHEX, HLA-G, HPN, HPX, HSDL2, HSPD1, HTD2, IER2, IFNE, IGF1, IGFL3, IGFLR1, IGIP, IGSF3, IL40, IL5, INO80E,
LAMB3, LCN12, LEP, LIG1, LRP5, LRRC32, LY6H, LY9, LY96, MANBAL, MAP2K3, MAP3K19, MATN4, METTL9, MIOX, MORC1, MORN5, MR1, MROH2A, MRPL15, MUSK, MYDGF, MYLK2, NDUFC2, NFE2,
NGB, NKAIN1, NKX2-5, NLRP6, NPBWR1, NPIPA9, NRIP2, NRROS, NSMCE3, NUDT15, OR51I2, OTUD6A, PAFAH1B2, PAX7, PBOV1, PCDH12, PCDHA1, PCDHA4, PDE1B, PDSS2, PDZRN4, PENK, PFDN5, PGLS, PHACTR3,
PHF21A, PITX2, PNLIPRP2, POU2AF2, PPP1R15B, PRAG1, PROM2, PRR22, PRR33, R3HDML, RAX, RBFOX3, RBM17, RBM44, RFC2, RGS9BP, RIPK1, RNF180, RNF39, RPL23A, RPP14, RSPO1, SAXO1, SCGN, SDSL,
SEMA3G, SLA2, SLC17A2, SLC20A2, SLC25A5, SLC26A4, SLC37A2, SLC38A3, SLC5A9, SMIM43, SMPD1, SNX29, SPNS2, SSTR5, STX6, STYXL2, TAS1R3, TAS2R10, TBCB, TBX3, TCL1A, TCN1, TDO2, TEX13C, TGOLN2,
THTPA, TMC3, TMEM176B, TMEM232, TNFRSF13B, TNFSF18, TNFSF4, TOMM40, TPSD1, TRDMT1, TREX2, TRIM50, TSPAN19, TSPAN31, TUBA3D, UBQLNL, UCP1, UNC13C, UPF3A, UQCC3, USP26, VSIG10L2, VSNL1, WFDC3, YIPF1,
ZAR1, ZBTB40, ZCCHC12, ZNF428, ZNF491, ZNF534, ZNF547, ZNF831, ZPBP
